CPC004 VCAP 24H-sb 216641 hydrochloride-10.0
Homo sapiens, Enrichr library LINCS L1000 Chem Pert

Set type: genes differentially expressed after treatment with a drug or compound
Resource: https://clue.io/

Up-regulated or higher (21):
CHCHD7, GDPD5, CLTA, CHRDL1, CCNA2, GNB5, CDK2, CALM1, CLPX, SORBS3, IDH2, CIZ1, AKR1C3, DNAJC9, CA12, ALDH6A1, NAXD, CDKN2D, NOTCH1, AKT1, SPP1

Down-regulated or lower (17):
- ANKRD36BP2 (ankyrin repeat domain 36B pseudogene 2)
- C13ORF41
- CPOX (coproporphyrinogen oxidase)
- EED (embryonic ectoderm development)
- KRT19P2 (keratin 19 pseudogene 2)
- KRT5 (keratin 5)
- LAGE3 (L antigen family member 3)
- LINC00472 (long independently transcribed non-coding RNA 472)
- LPCAT4 (lysophosphatidylcholine acyltransferase 4)
- NALF2 (NALCN channel auxiliary factor 2)
- PAIP1 (poly(A) binding protein interacting protein 1)
- PHC1 (polyhomeotic homolog 1)
- PLEKHH3 (pleckstrin homology, MyTH4 and FERM domain containing H3)
- RAB31 (RAB31, member RAS oncogene family)
- ST6GAL1 (ST6 beta-galactoside alpha-2,6-sialyltransferase 1)
- STK38 (serine/threonine kinase 38)
- TAF6 (TATA-box binding protein associated factor 6)
